Organism: Homo sapiens
Source: Enrichr library LINCS L1000 Chem Pert Consensus Sigs
Set type: genes differentially expressed after treatment with a drug or compound
Resource: https://maayanlab.cloud/sigcom-lincs/#/Download

Up-regulated or higher (249):
SH3BGRL, MYL9, S100A8, CNN1, ATP2B4, C1S, NEBL, ID3, ABLIM1, EFNA1, MGP, JUP, OPTN, KRT6B, PIK3R3, EGFL6, TP53I3, ERBB2, PRDX2, AKR1C2, TRIM22, NUPR1, PIR, TUBA1A, HSPB1,
DNAJB2, PCP4, FOSL2, PPP1R3C, LOX, SYBU, CDKN1C, CAPN1, DCAF6, EFNA4, HMGN3, GBP1, MAF, CLU, RAB9A, MXRA5, ABHD4, NEDD9, UCP2, ACKR3, HSPA2, IFIT1, NHERF1, FADS2, GAS1,
IRF9, BST2, SMAD6, FBLN2, NXN, PDGFD, TAGLN, QPRT, HMGCS1, CFD, MSRB2, AUTS2, AOPEP, IGFBP3, PDCD4, CYP4B1, MRPL49, AHNAK2, PIK3C2B, FOLR1, CRIP1, MATN2, FBLN1, NEFH, NPR3,
IL32, NDUFB4, CASP7, PSG5, FILIP1L, GADD45B, BDH2, ASS1, VTCN1, AKR1C3, SULT1A1, CYP1A1, PHACTR2, TPM2, TYMP, CRYAB, ID2, TMEM14A, TRIM16, KRT8, COL5A1, TNFSF10, MN1, PLPP1, ENAH,
MFAP5, CEBPD, PPL, LIMK2, GJA1, KRT14, AKR1C1, GSTA1, ZHX2, BBOX1, HSD17B4, MX1, VAMP8, ACTC1, KRT16, TNS1, TMEM47, REEP1, USP18, SPRR1A, PDZK1IP1, ARID5B, SELENBP1, CDKN1B, MX2,
TLE4, EPHX1, VGLL3, FXYD3, GSTM3, SYNPO, NMI, IFI27, CXCL14, MEIS1, COL1A1, PPIC, SYNC, ISG15, SIAH2, TMT1A, MVP, TLE1, SPRR1B, SPINK1, MINDY1, PALLD, ST6GALNAC2, TPD52L1, EGLN3,
TSC22D3, PDLIM1, OSR2, CCN3, SELENOP, C1R, PSMB8, MAP3K8, ABCB6, CLIC3, KRT13, CYB5A, RAB25, IFI6, LY6D, NFKBIA, VAV3, CADM1, WFDC2, ACTG2, GATM, ARMCX3, FLRT3, TTC39A, CSRP2,
HCFC1R1, FSTL3, AQP1, TAX1BP3, RHOD, DDX60, EFEMP1, TAGLN2, CFB, DAG1, TPM1, IFIT3, ATP1B1, DSC3, DMD, TSPYL4, GRAMD2B, ZNF652, EPB41L1, S100A10, HILPDA, ID1, IMPA2, TAP1, DAAM1,
EPS8L2, HERC6, TUFT1, MUC1, ECH1, KRT17, GLUL, ELN, NAT1, PGAM1, BAMBI, RHOB, BLVRB, ACTA2, ALDH2, ALDH1A1, DDIT4, NREP, CAT, KRT5, IDH2, NCOA2, SOX4, KIF20A, ZSCAN31,
HSPB8, COBLL1, FGFR3, IFI44L, NEFM, SLPI, RFX5, TRIM29, IGFBP5, KRT6A, TNNC1, C3, BLNK, RARRES2, SLC15A2, CKB, SDC2, ADI1, FSTL1, AP1M2, OAS1, IGSF3, WBP1L, IFI35

Down-regulated or lower (248):
MMP9, SLC43A3, ESR1, IRS1, EXOSC5, IGFBP1, OSBPL3, ABCC3, RGS2, ACOX2, ABHD2, B4GALT6, PLAT, F2RL1, PRSS3, MLPH, DNAJC12, CHI3L1, GZMA, PHC2, ENPP1, CXCL8, APMAP, SMOX, DDX21,
CHST11, MET, CSNK1E, MCTP1, ASPH, MAFF, NR4A2, CAMK2N1, TEX10, CDCP1, ANO1, TRIB3, MRPS2, VEGFA, SPRED2, DKK1, MT2A, SLC35G2, TOP1, CSGALNACT1, BHLHE41, STC1, CHST2, DDX10, RAC2,
SOWAHC, SEMA3A, FHL2, PTGS2, HK2, NETO2, LIF, GSAP, TRIB1, DCBLD2, EGR2, ITGA3, PDP1, MGLL, DUSP6, PYGB, MICAL2, TWNK, ELK3, EGR3, MYC, ADORA2B, KLRK1, CTSL, MCFD2,
TFF1, ARC, TMEM158, IL13RA2, PTPRE, PHLDA1, GEM, SCG5, CD9, PLAUR, NAV3, GLRX, TSPAN4, ITGA2, HMGA1, PCSK1, ETV1, ARHGEF2, NRP1, TRIB2, ATP13A3, TIMP1, SRPX, COL6A1, LPXN,
SFRP1, TSPAN5, PTPN12, PUS7, IRS2, NPTX2, PDGFRA, DUSP2, CEP170, UAP1, ANXA10, TSC22D1, IGF2BP3, NPC1, SLC16A6, TFF3, SERPINE2, KCNN4, FAM216A, CCND1, EFHD2, TBC1D8, BCL2A1, SPRY1, SLC14A1,
SH2B3, BDNF, TRPV2, MT1H, PRNP, AZGP1, ETV4, PNP, TLR4, NT5E, SEH1L, PTPRN2, IER3, AGR2, HPCAL1, P2RX5, EREG, TFPI2, COL6A3, PITPNC1, SATB2, NOP16, GNG11, CNIH3, POPDC3,
SLC20A1, INPP1, ENC1, PAEP, SPRY4, RGS4, ST3GAL5, SRPK1, EMP1, ODC1, NFE2L3, ITGA6, SMURF2, TGFA, RPIA, FJX1, SYNJ2, FKBP11, HOMER1, RNF144A, ETV5, GDF15, CLEC11A, G0S2, SLC6A15,
HMGA2, ADGRE5, CD44, CD55, DUSP4, DUSP5, YRDC, LRP8, DNMBP, LYZ, SYT1, FAM3C, EPHA2, STX1A, PLXNA1, PDE4B, SLC35F2, FCN1, AREG, ITGB5, RGS17, LCK, WDR3, NPM3, ARHGAP29,
GSTO1, SPRY2, AGTR1, PTX3, EGR1, HGF, PFDN2, SMAGP, UPP1, SRGN, SERPIND1, F5, KDSR, PRR7, PLAU, STK17A, DOCK4, MMP1, SLC25A32, CDK17, CKLF, WWTR1, ITPR3, MUC5B, CXCL1,
GALNT6, IL1RAP, STEAP1, IER2, BOP1, SLCO4A1, EIF4EBP1, NPAS2, NIP7, KRT18, HBEGF, PLA2G7, ENTPD6, CHST1, TM4SF1, FOSL1, ALDH1A3, QPCT, RGS10, PMAIP1, SOX9, PHLDA2, FXYD5

Set: Selumetinib
